SBI-0640756_MIA PaCa-2
Homo sapiens, Harmonizome dataset Tahoe Therapeutics Tahoe 100M Perturbation Atlas

SBI-0640756 perturbation in MIA PaCa-2 cell line (Tahoe Therapeutics)

Set type: drug perturbation
Association: gene-drug perturbation associations by differential expression of gene following drug perturbation
Measurement: gene expression by RNA-seq

Increased expression (100):
- PTMA (prothymosin alpha)
- MT2A (metallothionein 2A)
- VIM (vimentin)
- TMSB10 (thymosin beta 10)
- HLA-B (major histocompatibility complex, class I, B)
- FTL (ferritin light chain)
- RPS12 (ribosomal protein S12)
- NFKBIA (NFKB inhibitor alpha)
- RPL37A (ribosomal protein L37a)
- SERPINE1 (serpin family E member 1)
- EGR1 (early growth response 1)
- SERPINA3 (serpin family A member 3)
- RPL35A (ribosomal protein L35a)
- HSP90AA1 (heat shock protein 90 alpha family class A member 1)
- RPS19 (ribosomal protein S19)
- RPL36 (ribosomal protein L36)
- ENO2 (enolase 2)
- NEK10 (NIMA related kinase 10)
- RPS8 (ribosomal protein S8)
- HLA-A (major histocompatibility complex, class I, A)
- ENO1 (enolase 1)
- RPL37 (ribosomal protein L37)
- GBE1 (1,4-alpha-glucan branching enzyme 1)
- WSB1 (WD repeat and SOCS box containing 1)
- PTP4A2 (protein tyrosine phosphatase 4A2)
- RAB7A (RAB7A, member RAS oncogene family)
- ZFP36L1 (ZFP36 like 1 zinc finger CCCH-type)
- RPS3 (ribosomal protein S3)
- RPL12 (ribosomal protein L12)
- FTH1 (ferritin heavy chain 1)
- INTS6 (integrator complex subunit 6)
- RPL26 (ribosomal protein L26)
- TM4SF1 (transmembrane 4 L six family member 1)
- HDAC9 (histone deacetylase 9)
- RPLP1 (ribosomal protein lateral stalk subunit P1)
- IL1RAPL1 (interleukin 1 receptor accessory protein like 1)
- HSP90AB1 (heat shock protein 90 alpha family class B member 1)
- RPLP2 (ribosomal protein lateral stalk subunit P2)
- EIF1 (eukaryotic translation initiation factor 1)
- RPS27A (ribosomal protein S27a)
- RPL31 (ribosomal protein L31)
- RPS6 (ribosomal protein S6)
- B2M (beta-2-microglobulin)
- RBM25 (RNA binding motif protein 25)
- MT1E (metallothionein 1E)
- ZSWIM6 (zinc finger SWIM-type containing 6)
- CXCL8 (C-X-C motif chemokine ligand 8)
- LRRC49 (leucine rich repeat containing 49)
- RPS27 (ribosomal protein S27)
- KMT2E (lysine methyltransferase 2E (inactive))
- RPS17 (ribosomal protein S17)
- AKAP9 (A-kinase anchoring protein 9)
- SP100 (SP100 nuclear body protein)
- ANK2 (ankyrin 2)
- IFITM1 (interferon induced transmembrane protein 1)
- GPATCH2L (G-patch domain containing 2 like)
- SRRM2 (serine/arginine repetitive matrix 2)
- TPI1 (triosephosphate isomerase 1)
- ABTB2 (ankyrin repeat and BTB domain containing 2)
- PLIN2 (perilipin 2)
- IFI6 (interferon alpha inducible protein 6)
- MCTP1 (multiple C2 and transmembrane domain containing 1)
- NT5E (5'-nucleotidase ecto)
- PKM (pyruvate kinase M1/2)
- RASSF8 (Ras association domain family member 8)
- VCL (vinculin)
- SQSTM1 (sequestosome 1)
- RPL4 (ribosomal protein L4)
- ANKRD11 (ankyrin repeat domain 11)
- RPL28 (ribosomal protein L28)
- IFITM3 (interferon induced transmembrane protein 3)
- PRELID2 (PRELI domain containing 2)
- RPL19 (ribosomal protein L19)
- ARL4C (ARF like GTPase 4C)
- ANGPTL4 (angiopoietin like 4)
- DDIT4 (DNA damage inducible transcript 4)
- TPM4 (tropomyosin 4)
- AKAP12 (A-kinase anchoring protein 12)
- DSCAM (DS cell adhesion molecule)
- RABGEF1 (RAB guanine nucleotide exchange factor 1)
- LRRFIP1 (LRR binding FLII interacting protein 1)
- KCNMA1 (potassium calcium-activated channel subfamily M alpha 1)
- ASPH (aspartate beta-hydroxylase)
- NDRG1 (N-myc downstream regulated 1)
- NAP1L1 (nucleosome assembly protein 1 like 1)
- PLAU (plasminogen activator, urokinase)
- NFAT5 (nuclear factor of activated T cells 5)
- RPL27 (ribosomal protein L27)
- ANKRD12 (ankyrin repeat domain 12)
- NR2F1 (nuclear receptor subfamily 2 group F member 1)
- PTPRF (protein tyrosine phosphatase receptor type F)
- PDCD5 (programmed cell death 5)
- TOMM20 (translocase of outer mitochondrial membrane 20)
- HSP90B1 (heat shock protein 90 beta family member 1)
- SRGN (serglycin)
- SDK1 (sidekick cell adhesion molecule 1)
- TAX1BP1 (Tax1 binding protein 1)
- TPT1 (tumor protein, translationally-controlled 1)
- FAM162A (family with sequence similarity 162 member A)
- RPS14 (ribosomal protein S14)

Decreased expression (100):
- GAPDH (glyceraldehyde-3-phosphate dehydrogenase)
- GPRC5A (G protein-coupled receptor class C group 5 member A)
- TXNRD1 (thioredoxin reductase 1)
- APP (amyloid beta precursor protein)
- SRGAP1 (SLIT-ROBO Rho GTPase activating protein 1)
- SMURF2 (SMAD specific E3 ubiquitin protein ligase 2)
- MACF1 (microtubule actin crosslinking factor 1)
- EZR (ezrin)
- ERO1A (endoplasmic reticulum oxidoreductase 1 alpha)
- PSD3 (pleckstrin and Sec7 domain containing 3)
- AHNAK (AHNAK nucleoprotein)
- UAP1 (UDP-N-acetylglucosamine pyrophosphorylase 1)
- ASAP1 (ArfGAP with SH3 domain, ankyrin repeat and PH domain 1)
- CD44 (CD44 molecule (IN blood group))
- NPM1 (nucleophosmin 1)
- EMP1 (epithelial membrane protein 1)
- IMMP2L (inner mitochondrial membrane peptidase subunit 2)
- PTK2 (protein tyrosine kinase 2)
- IGF2BP3 (insulin like growth factor 2 mRNA binding protein 3)
- ERRFI1 (ERBB receptor feedback inhibitor 1)
- CENPF (centromere protein F)
- TMEM123 (transmembrane protein 123)
- PRKDC (protein kinase, DNA-activated, catalytic subunit)
- DPYSL2 (dihydropyrimidinase like 2)
- EEF1A1 (eukaryotic translation elongation factor 1 alpha 1)
- RAI1 (retinoic acid induced 1)
- SCD (stearoyl-CoA desaturase)
- LRPPRC (leucine rich pentatricopeptide repeat containing)
- TRIO (trio Rho guanine nucleotide exchange factor)
- PTPN12 (protein tyrosine phosphatase non-receptor type 12)
- YEATS2 (YEATS domain containing 2)
- FMNL2 (formin like 2)
- KPNA4 (karyopherin subunit alpha 4)
- CKAP5 (cytoskeleton associated protein 5)
- XPO1 (exportin 1)
- EEF2 (eukaryotic translation elongation factor 2)
- PUM2 (pumilio RNA binding family member 2)
- EHBP1 (EH domain binding protein 1)
- CEP170 (centrosomal protein 170)
- IQGAP1 (IQ motif containing GTPase activating protein 1)
- SEMA3C (semaphorin 3C)
- RIGI (RNA sensor RIG-I)
- SLC20A1 (solute carrier family 20 member 1)
- IGF2BP2 (insulin like growth factor 2 mRNA binding protein 2)
- MBNL2 (muscleblind like splicing regulator 2)
- SMURF1 (SMAD specific E3 ubiquitin protein ligase 1)
- SLC38A2 (solute carrier family 38 member 2)
- UACA (uveal autoantigen with coiled-coil domains and ankyrin repeats)
- CANX (calnexin)
- CNOT1 (CCR4-NOT transcription complex subunit 1)
- ECT2 (epithelial cell transforming 2)
- CCNL1 (cyclin L1)
- YWHAQ (tyrosine 3-monooxygenase/tryptophan 5-monooxygenase activation protein theta)
- NCKAP1 (NCK associated protein 1)
- GPAT3 (glycerol-3-phosphate acyltransferase 3)
- SRPK2 (SRSF protein kinase 2)
- ITGB1 (integrin subunit beta 1)
- EPS15 (epidermal growth factor receptor pathway substrate 15)
- HSPA5 (heat shock protein family A (Hsp70) member 5)
- IPO7 (importin 7)
- CFAP299 (cilia and flagella associated protein 299)
- MT1X (metallothionein 1X)
- ACACA (acetyl-CoA carboxylase alpha)
- ASAP2 (ArfGAP with SH3 domain, ankyrin repeat and PH domain 2)
- UBE3C (ubiquitin protein ligase E3C)
- ADGRG6 (adhesion G protein-coupled receptor G6)
- QSER1 (glutamine and serine rich 1)
- MIB1 (MIB E3 ubiquitin protein ligase 1)
- MKLN1 (muskelin 1)
- UBC (ubiquitin C)
- TNFRSF10D (TNF receptor superfamily member 10d)
- RAB10 (RAB10, member RAS oncogene family)
- ATP13A3 (ATPase 13A3)
- SENP6 (SUMO specific peptidase 6)
- RTN4 (reticulon 4)
- RHOA (ras homolog family member A)
- UBR5 (ubiquitin protein ligase E3 component n-recognin 5)
- HSPA8 (heat shock protein family A (Hsp70) member 8)
- SPATS2L (spermatogenesis associated serine rich 2 like)
- DOCK11 (dedicator of cytokinesis 11)
- SYNCRIP (synaptotagmin binding cytoplasmic RNA interacting protein)
- PABPC1 (poly(A) binding protein cytoplasmic 1)
- LOXL2 (lysyl oxidase like 2)
- BRWD1 (bromodomain and WD repeat domain containing 1)
- ZFR (zinc finger RNA binding protein)
- SMARCC1 (SWI/SNF related BAF chromatin remodeling complex subunit C1)
- AFAP1 (actin filament associated protein 1)
- MBNL1 (muscleblind like splicing regulator 1)
- PPP2R2A (protein phosphatase 2 regulatory subunit Balpha)
- TRIP12 (thyroid hormone receptor interactor 12)
- NAMPT (nicotinamide phosphoribosyltransferase)
- CBFB (core-binding factor subunit beta)
- PARD3 (par-3 family cell polarity regulator)
- NCEH1 (neutral cholesterol ester hydrolase 1)
- AVL9 (AVL9 cell migration associated)
- DDX60L (DExD/H-box 60 like)
- CAPRIN1 (cell cycle associated protein 1)
- PODXL (podocalyxin like)
- HMGA1 (high mobility group AT-hook 1)
- ANKRD28 (ankyrin repeat domain 28)
